Perturbed factor: Sall1 (DataSet_11_121)
Species: Mus musculus
Database: KnockTF
Method: differential expression after knockdown or knockout of a transcription factor or cofactor; direction is not given

Most changed genes, in the source's order (500):
Klrk1, Or4a2, Or52n4, Gsc2, Or11g25, Krtap4-20, 4930522O17Rik, Lep, A930011G23Rik, 4930471G03Rik, Tff1, Mybpc3, Speer4a1, Cyp11b2, Ocm, Gm17751, Or4n4b, Stk32a, Tac1, Slfn2, Phc2, Apoh, Fgf1, Rhox3a, Cited1,
Serpina1d, Serpina1c, Or8b51, Spag11b, Itih3, Or6c219, 1700101I11Rik, Mep1a, Serpina1a, Chl1, Klrb1f, Aadac, Cyp26a1, Vmn2r104, Styxl2, Serpina1e, Vmn1r61, Aspn, Tifab, Ahsg, Alb, Nkx6-1, Rpl39l, 9330178D15Rik, Or2g7,
Or9g3, Gm10220, Pzp2, Krt36, BC030500, Tas2r115, Xlr3a, Rgs13, 4930447K03Rik, Or52ab7, Elmod1, Serpind1, Klra4, Apof, Tpbpb, Fgg, Stat1, Ankrd69, Esr1, Cpa1, Tnf, Cngb3, Iqcf4, Or6x1, Zfp750,
Ccdc121, Slc22a20, Zxda, Fgb, Tfec, Or52e8, Ttr, Serpinf2, Igfbpl1, Sbk2, 1700012B09Rik, Nars2, Igfals, Or1m1, Vmn2r67, Agxt, Serpina6, Hs3st5, Or2ag1, Serpinc1, Lect2, Vwc2l, Gc, Plg, Ambp,
Il17c, Phgr1, Cimip5, BC035044, Gkn2, Ugt2b34, Sis, Mmp19, Klk1b5, Slc6a3, Tas2r118, Myl10, Vmn1r1, Ces1d, Gm5095, Kcnh5, Kera, 4930480G23Rik, Or6c69c, Or4c124, Mbd3l2, Ribc2, Pdzk1, Zfp133-ps, Saa4,
Cfb, Psg27, Egfbp2, Hdc, C130083M11Rik, Pip, Or9i1b, D6Ertd527e, Gm5127, Or5m3, Psd2, Gm14461, Or5p80, Vgll3, C8b, Lipm, Mup17, C2cd4b, Nkx3-1, Myh4, Apoa1, Gm5082, Vtn, Csf2, Gm8633,
Klk1, Prelp, Crp, Xlr5b, Insc, Otogl, F12, Adam30, Rspo2, 9030404E10Rik, Npr3, Sdc4, Irx1, 4930567K20Rik, 4930522H14Rik, Lce3a, Lce3c, Rho, 1810034E14Rik, Slc6a7, Olfm4, Pdyn, Keg1, Defb19, 1700019M22Rik,
Afp, Ccdc81, AI507597, Kng2, Amh, F2, Bst1, Or1e30, Baiap3, Ms4a6b, Zfp593os, Ceacam11, St6galnac5, Or6c65, Anks4b, Fabp6, Gsc, Tdrd1, Nlrp9a, Grid2, Col6a5, Slc22a26, Tmem52, Rbp4, Agmo,
Or5d16, Hsd3b4, Vmn2r80, Or2h1, 4930407I10Rik, Krt4, Slc5a7, Or2c1, Slitrk6, Cldn18, Spag11a, Apoc2, Or2t48, Ints6, Cmtm1, Mmd2, Syt10, Abca14, Gm10636, B4galnt3, Kcnk18, Zmat4, E130112N10Rik, Cav3, E030013I19Rik,
Cyp11a1, 5730403I07Rik, Alox15, Myl7, Rif1, Or5p57, Bhmt2, A530088E08Rik, Pyy, Reg4, Rnf17, Trim38, Apol6, Moxd1, Or8g2b, Xlr4a, Spink14, Snap91, Krtap13-20, Usp26, Adam18, Tecrl, Wdr7, Sult6b1, Dlx2,
Lce3f, AF067061, Rnf152, Itih2, Adam7, Akr1c21, Slc12a3, Slc22a12, Fga, Vmn1r67, Fmo6, Grm3, 4930487D11Rik, Vsx1, Defb3, Clec12b, Kcnmb3, Tnfsf14, Or6c69, Tph1, Rdh16, Zfp536, Vmn2r61, Slc23a1, Gm5414,
Sp9, Ccr4, Vmn2r115, Tmprss11f, Gm8369, Fmo4, 4933425B07Rik, Dync1i1, 1700030N03Rik, Pah, Vmn2r82, Colec10, Angptl1, Npc1l1, Wnt6, Cldn1, Xylt1, Or5w12, 4930448F12Rik, Chrna3, 5031425F14Rik, Gm3404, Or12e10, Trex2, Kng1,
Mup19, Spock2, Or2h1b, Vmn2r7, Spp2, Defb46, 1810006J02Rik, Ctse, Grem2, Pcdhb9, Olfr426, 4930511E03Rik, Gdf10, Diras2, 5530400C23Rik, 4932435O22Rik, Or2w2, Acta1, Trim31, Krt23, Hs3st2, A630076J17Rik, Cdh18, Prap1, Vmn1r54,
Klk1b26, Crisp2, Aldh1a1, Htr5b, Edar, Or52n20, Prss35, Cyp2j11, 4933409G03Rik, Hepacam, Dlgap2, Dkk1, Myh8, Plac8l1, 4933404G15Rik, Ccl24, Ftcd, B3galt5, Gdpd4, Krt6a, Or51e1, Klk1b11, Tssk3, E230029C05Rik, Fam186b,
Myom3, Defb6, H60b, Or5i1, Slc36a2, Snai3, Vmn2r56, Tnfsf11, Vmn1r114, Prss2, 1700120C14Rik, Txk, Dcpp1, Ceacam5, Sgca, Myog, Syce1, 4930571K23Rik, Or5b97, Foxa1, Bbox1, Or10g3b, Ankrd22, Mug1, Sack1b,
Dazl, Chrna1, Best3, Ubxn10, Myh7, Rspo3, Npr1, Prox2, Cyp2f2, Fam25a, Ces1f, Ccdc17, 1110032F04Rik, 1600002D24Rik, F11, Mmp21, Mst1, Zc3h12b, Vmn1r15, Cst5, Cyp2a12, Or13c3, Gm5627, 1700001K23Rik, C8a,
Or5b94, Egr2, Taar8b, Defb39, Spata19, Tcl1b5, Misfa, Neurog2, Cd70, Zfp735, Havcr1, Asb12, Trf, Or8k30, Crybb1, Tas1r2, Klkb1, Trim72, Pitx2, Enpp7, Or7g30, Or14c43, Ptprt, Myl1, Ampd1,
Serpinb9b, Myod1, Vwc2, Chrna10, Kcnb2, Vmn1r208, Vmn1r206, Gm10790, Tnfaip8l2, Cimip1, Aldob, Cacna1s, Arl11, Pappa2, Cylc2, Gpr12, Hcn1, 1700006F04Rik, Rd3, Thrsp, Or52e7, Nmu, Vmn1r13, Gm10415, Akp3,
Nipal1, 4933438B17Rik, Vmn1r234, Klri1, Fabp1, Or10g1, Corin, Arhgap30, Or5an9, Nlrc4, Capn11, 1700025F24Rik, Or4x11, Ttn, Clec4a2, Il18rap, Dnajb7, Foxa2, Spag17, Hpx, Mypn, Vmn1r64, Cd209g, Chrm3, BC048644,
Otc, Tex19.1, Slco1b2, Retnlb, Or6n2, 1700034J05Rik, Fitm1, Rhox2c, Popdc3, Lsm14a, Cox6a2, 4933406J10Rik, Myh3, Ucn3, Gadl1, Syna, Or12j4, Or6c66, Or14j9, Vmn2r39, Gm5476, Dct, 6030458C11Rik, Gm5891, Atp1b4
